Organism: Homo sapiens
Source: Harmonizome dataset LINCS L1000 CMAP Signatures of Differentially Expressed Genes for Small Molecules
Set type: small molecule perturbation
Association: gene-small molecule associations by differential expression of gene following small molecule perturbation
Measurement: gene expression by L1000 assay

Increased expression (43):
HSPA6, DCN, IL1R1, TPD52L2, PFN2, SFTPA2, AZGP1, AQP9, SLC2A3, HYOU1, HOPX, WARS1, CITED2, GLRX, DSP, PRKAR2B, CLEC5A, TFDP2, BAG3, STEAP1, AEBP1, PHGDH, AGR2, PLCB1, ABCC4,
COL1A1, P4HA2, THBS2, STON1, HSPB1, HOXB2, GFPT1, TNNT1, MICAL2, TFPI, CADM1, CES1, HSPA1A, NUCB2, SERPINH1, COL6A3, PTGIS, 1060P11.3

Decreased expression (44):
- ABCC3 (ATP binding cassette subfamily C member 3)
- AKR1B10 (aldo-keto reductase family 1 member B10)
- CCL2 (C-C motif chemokine ligand 2)
- CDC42 (cell division cycle 42)
- CXCL1 (C-X-C motif chemokine ligand 1)
- CXCL12 (C-X-C motif chemokine ligand 12)
- CXCL14 (C-X-C motif chemokine ligand 14)
- CXCL2 (C-X-C motif chemokine ligand 2)
- CXCL3 (C-X-C motif chemokine ligand 3)
- CXCL8 (C-X-C motif chemokine ligand 8)
- DCLK1 (doublecortin like kinase 1)
- DDX39A (DExD-box helicase 39A)
- DSG3 (desmoglein 3)
- FABP5 (fatty acid binding protein 5)
- FGFBP1 (fibroblast growth factor binding protein 1)
- FOSL1 (FOS like 1, AP-1 transcription factor subunit)
- FRZB (frizzled related protein)
- GLIPR1 (GLI pathogenesis related 1)
- IER3 (immediate early response 3)
- IL13RA2 (interleukin 13 receptor subunit alpha 2)
- KAZN (kazrin, periplakin interacting protein)
- LAMP1 (lysosome associated membrane protein 1)
- LIMA1 (LIM domain and actin binding 1)
- MARCKS (myristoylated alanine rich protein kinase C substrate)
- MCOLN1 (mucolipin TRP cation channel 1)
- NEFL (neurofilament light chain)
- NFKBIA (NFKB inhibitor alpha)
- PHLDA1 (pleckstrin homology like domain family A member 1)
- PI3 (peptidase inhibitor 3)
- PLAT (plasminogen activator, tissue type)
- PPIF (peptidylprolyl isomerase F)
- PRDX2 (peroxiredoxin 2)
- PRMT1 (protein arginine methyltransferase 1)
- PROM1 (prominin 1)
- PRR7 (proline rich 7, synaptic)
- PTGDS (prostaglandin D2 synthase)
- PWP1 (PWP1 homolog, endonuclein)
- RAD23B (RAD23 nucleotide excision repair protein B)
- RPS6KA1 (ribosomal protein S6 kinase A1)
- S100A6 (S100 calcium binding protein A6)
- SFRP1 (secreted frizzled related protein 1)
- SRSF7 (serine and arginine rich splicing factor 7)
- TNC (tenascin C)
- TRAF4 (TNF receptor associated factor 4)

Set: BRD-A19500257_geldanamycin_SW948_6.0_h_10.0_um
